Organism: Homo sapiens
Source: Enrichr library L1000 Kinase and GPCR Perturbations
Set type: genes differentially expressed after knockdown, knockout, mutation or overexpression of the named gene
Resource: https://clue.io/

Up-regulated or higher (300):
BTN2A3P RGS20 GPR4 DPP6 BOLA1 PPP1R9A LOC100507164 HS6ST1 CRYBB1 SIX3 FFAR3 PLA2G2F DHX34 ZNF221 ZNF287 SLC17A3 FAM215A HHLA2 ZNF780B FKBP4 HNF4A FGF8 LILRA1 BPNT1 GRID2
NR2E3 PDX1 NPVF ASB8 POU6F2 GRM5 PLA2R1 PRKAG2 RIOK3 LIMK2 STAT5B SMAD2 AJAP1 CHAT TUBGCP2 SLC17A1 PLEKHO1 MAML1 SEC14L3 TBR1 KLHL35 CSH1 AZGP1 PRSS21 PCDHA5
CD44 ATG12 PPY2P ATP8B3 TACR1 CIITA B3GALT5 TRIB1 MYLK3 NEU3 RAPGEF1 HCRTR2 CYP2A7P1 ICAM1 ZNF224 PHEX C2CD2L KIAA0753 TMEM11 FZD8 SOX14 GABRB1 SPOCK3 BDKRB1 FAM76A
CCR3 SETDB1 PCDHGA11 COX11 DLG2 TEX41 LOC100128640 CAMK2A BRSK2 RASGRP2 GJA3 DIPK2B MCM3AP MCF2 ZNF304 SLC6A11 UBE2B CCZ1 LTB4R VENTXP1 ELOVL5 DRICH1 ATN1 MTHFR SP140L
CDK5R2 NPY1R ST8SIA5 RSU1 GAST LOC647070 MAGEB2 TBL1Y HADHB ERN1 DENND2A SORBS3 TAS2R4 TMEM74B EFHC2 CRYGA CD1C PBOV1 SIX6 CDH13 FZD9 TMEM151B DNAAF5 CNOT4 FGF21
CGGBP1 AHDC1 FAIM INSL5 TRPV5 TAOK2 GJA5 GHR ERCC6L GPLD1 GPC1 CASP4 ARHGAP32 RPGR ANP32A-IT1 LOC100131298 APOM UPK2 TNFRSF8 MIP SLC1A3 MMRN2 CRACDL ELP6 IL12RB1
CSHL1 PCDHA9 RAX CENPM LLPH DDR1-DT NXPH4 KIR2DL1 ONECUT1 XIAP FLJ11292 PKD1L1-AS1 EPB41L4A-DT IGLL1 LAMB4 PRDM9 CASP10 PTPRN2 RASGRF1 OR7C1 CSH2 SPIDR KANSL3 ACVRL1 SNRK
HSPB3 RFX1 LINS1 H4C7 ADAMTS12 GNRHR MS4A5 ZNF471 GP5 SLC7A2 MLLT1 SLC24A2 LRTM1 MAPK8IP1 UBA6 TNNI3 MSMB GTF2H2B PTGES3 SOX1 TRBV10-2 PPBPP2 POU4F3 AVPR2 ZPR1P1
OR10J1 OTOR C8G BPI SUPT6H UFC1 THAP3 WDR7 ADAMTS6 TAS2R3 VWA1 PPP1R37 KIR2DS4 WNT3 MBTD1 F9 HSPB6 B3GALT1 FLJ42627 OSBPL7 CRTC1 CYP2D6 RPE65 CDH12 GRM3
TRIM16 C11orf21 SPMAP2 NPY2R CRLF2 CEP295 GJD2 FOXD3 LOC51145 MYOM1 NGLY1 DECR2 SLC26A10P TP73 THAP9 KIAA0509 DUSP21 TAC3 SQOR AKT2 NAP1L3 NALF1 RLBP1 PMFBP1 RRN3P1
ALDH7A1 NUDT7 CISD1 NPAS2 FLJ20712 OTUD7B NMUR1 KCND3 GIMAP4 LOC220077 CDKL5 NCS1 NEK9 ARNT SCRT1 ZNF606 ZNF322P1 SLC17A6 CBLC CACNA1C ZNF257 RBM15 MYO7A NPM1 ANKS1B
CSF1 BLM PERP NRSN2 ZNF334 ZNF440 CAV3 COQ8B FAM90A1 TIPRL MYO15A GPR75 TUB ICOSLG ADRA1B GPR68 TAS2R9 CWH43 SYT12 RAB5A ADGRB3 APEX2 ATP1A2 RGS7 OR3A1

Down-regulated or lower (300):
AAR2, ABI2, ACTR1B, ACTR5, ADGRE5, AKAP9, ANKRD40, AOC2, AP5S1, ARAP2, ARHGAP24, ARHGAP28, ARID3A, ARMCX5, ARPC5, ASXL2, ATF1, ATF7IP, ATG4B, ATP6V0B, ATP6V0D1, B4GALT2, BBS4, BBS7, BMS1,
BORCS6, BTK, C14orf93, C1orf159, C2CD5, CA5B, CAT, CBL, CCDC134, CCDC25, CCDC71, CCDC93, CCN6, CD1A, CD36, CD8B, CDC14B, CDC25A, CDC42BPA, CDK13, CEMIP2, CFL1, CHST3, CIAPIN1, CKAP5,
CLIP4, CLTC, CTDSP1, CXADR, CYTH1, DALRD3, DCAF7, DCTN5, DDB1, DDX46, DHRS12, DHX8, DIXDC1, DLEU1, DNAJC12, DNAJC9, DNM1, DNMT1, DUS2, DYNC1LI2, DYRK1A, DYRK2, E2F4, EDN1, EDNRB,
EEF1A1, EIF1, EIF2AK1, EIF4G2, ELOVL1, EMP1, ERMAP, ERO1B, EXOSC9, FAM234B, FASTKD2, FBXL2, FBXO42, FKBP1A, FMO4, FMO6P, FOXC2, FUT9, GEMIN8, GET1, GFER, GGCX, GIPC1, GIPR, GIT1,
GLRA1, GMEB1, GP6, GPX5, GRHPR, GRN, GTF2F2, GTPBP3, GUCA1B, GYPB, H2BC10, H2BC3, HCRT, HDAC7, HELZ, HGSNAT, HIF1A, HNRNPA1, HTT, ICMT, IDH1, IDS, IFI35, IFT81, ITSN2,
KCNK7, KCTD2, KDELR3, KIF5A, KIFAP3, KIFC3, KLF6, KLK12, KRT84, KRTAP5-9, LARP4, LIMK1, LINC01565, LINC03124, LMO7, LOC100507424, LOC441601, MAP1A, MAP4K4, MAP7D3, MAPK1IP1L, MAPKAPK5-AS1, MARCHF7, MED8, MED9,
METTL13, MFAP3, MNAT1, MPZL1, MRPS18C, MTNR1B, MUL1, NAA38, NACA2, NAGA, NAGK, NBR1, NCBP1, NDUFAF5, NIN, NKX6-1, NME1, NSF, NSMCE4A, NUDCD3, NUDT1, OLFML3, OPA1, OPRL1, OR2H2,
ORC5, OS9, OXA1L, P3H1, P3H4, PAK6, PAPOLG, PCBP2, PFKFB2, PGD, PGRMC2, PIAS1, PIBF1, PIN1, PIP4K2C, PLCG1, PLK4, PLPPR2, PPFIA4, PPP2R5A, PRPH, PRSS1, PRSS22, PSMD11, PSME3,
PTGS2, PTPN9, PTTG1IP, PUS7L, RAB4B, RAD54B, RANBP10, RANGAP1, RASL10A, RBM5, REEP5, ROS1, RPA2, RPAP3, RPIA, RPL22, RPL23A, RPL27, RPL41, RPLP0, RPS18, RPS20, RPS21, RPS4Y1, RPS6,
RUFY3, SAFB, SEC61A1, SERGEF, SGSM3, SHOC2, SIM1, SIX5, SLC1A5, SLC25A12, SLC25A14, SLC34A2, SLC39A1, SLC4A2, SMARCAL1, SMG5, SMO, SNRNP70, SNRPD1, SNRPF, SPTLC2, SRSF6, ST8SIA4, STK38, STX2,
SYCP1, TAF5L, TASP1, TBC1D19, TJAP1, TMEM165, TMEM186, TMEM238L, TMEM39A, TMEM50A, TMEM80, TMEM87A, TMPO, TMUB2, TNK2, TOP3B, TPD52, TRGV5, TRIB3, TRIT1, TSFM, TSSC4, TTC4, TUBA3D, TUBD1,
TXNDC9, TYRO3, UBAP2, UBFD1, UBL4A, USP34, VCP, VPS13D, WDR11, WDR59, WNT4, YEATS2, YIPF2, YIPF4, ZBTB14, ZDHHC3, ZFHX4, ZNF174, ZNF557, ZNF613, ZNF702P, ZNF75D, ZNF770, ZNF813, ZSCAN16

Set: GPR152 knockdown 96h HEPG2
